BRD-A20697603_T8902_PC3_24.0_h_10.0_um
Homo sapiens, Harmonizome dataset LINCS L1000 CMAP Signatures of Differentially Expressed Genes for Small Molecules

Set type: small molecule perturbation
Association: gene-small molecule associations by differential expression of gene following small molecule perturbation
Measurement: gene expression by L1000 assay

Increased expression (127):
1060P11.3, ABHD4, ADAM17, ADGRL2, ADM, AKAP13, AKAP8, AKAP8L, ARC, ATF3, ATF4, ATP6V1D, BAG3, BAMBI, BEX4, BLNK, BLVRB, BTG2, BTG3, CA1, CADM1, CCNL1, CD177, CD55, CDKN1A,
CEBPD, CES1, CITED2, CLU, CNOT4, COL1A1, CTH, CXCR4, DDIT4, DEFA4, DNAJB4, DNAJB9, DUSP1, EPB41L3, FASTKD5, FOS, GABARAPL1, GADD45A, GADD45B, GAGE3, GLA, GLUL, GPM6B, GPR183, GTF2B,
GULP1, H2BC12, HBB, HBD, HBEGF, HBP1, HECA, HERPUD1, HLA-DQA1, HMOX1, HSPA13, HSPA1A, HSPA2, HSPA5, HSPA6, HSPB8, IFRD1, IL1R2, IL6, INSR, IRF7, ITM2C, JUNB, JUND, KHDC4,
KLHL21, KLHL24, LGALS8, MAGEA1, MAP1LC3B, ME1, MIR22HG, MLLT11, MS4A12, MT1M, MXI1, NDRG1, NEFL, NEU1, NPC1, NXF1, OSER1, P3H2, PAFAH1B1, PEG3, PLD3, PLEKHO1, PMAIP1, PPP1R15A, RIOK3,
RLF, SELE, SERINC1, SERINC5, SERPING1, SERPINI1, SERTAD2, SFN, SLC27A3, SLC2A3, SMIM7, SQSTM1, SRGN, STAM, TCF4, TFDP2, TFPI, TSPYL2, TUBB2A, TUFT1, UGDH, WT1, YPEL5, YY1AP1, ZFP36,
ZNF331, ZNF394

Decreased expression (131):
ABCC3, ACP6, ADIRF, ADO, AHNAK2, AKR7A2, AKT1, ALCAM, ALDH1A3, ALOX5, ANXA3, ARPC1B, ASPH, B3GNT1, BIRC5, BUB1, CAMK2N1, CAMKK2, CCDC85B, CCNA2, CCNB2, CCND1, CCNF, CDC20, CDC25B,
CDC42EP3, CDK1, CDKN3, CEACAM5, CENPA, CEP55, COG2, COG4, COL1A2, CPNE1, CRIP2, DAG1, DDB2, DKK1, DLGAP5, DNPH1, DUSP4, ENC1, ETFB, FAM216A, FBP1, FIS1, FKBP1A, FSTL1, GALNT12,
GALNT6, GALNT7, GFUS, GMDS, GNG11, H4C3, HMMR, ICMT, IGFBP3, IGFBP6, IGFBP7, IMPDH2, ITGA3, ITGA6, ITGB5, KIF20A, KIF2C, LAPTM4B, LIPA, LOXL1, LYPLA1, MAD2L1, MELK, METRN, MLPH,
MMD, MRPS33, MYBL1, MYOF, NBN, NDUFAF3, NEK2, NFIB, NQO1, NT5E, NUDCD3, OSBPL3, OXLD1, PBK, PGM1, PLK1, PLPP2, POLE2, POLR2L, PON2, PPP1R14B, PRR7, PRSS2, PRSS3, PTTG1,
PURA, RAMP1, RARRES1, RRP1B, RRS1, SERPINB6, SFRP1, SLC16A3, SLC25A15, SLC2A10, SLC39A4, SMAD3, SORL1, SOX9, SPDEF, SRM, STEAP1, SUCLG2, SUV39H1, TACC3, TFF3, TMEM47, TMPO, TNC, TNS3,
TOP2A, TPX2, TSEN2, TSPAN4, UBE2C, UBE2E3
